Organism: Homo sapiens
Source: Harmonizome dataset Tahoe Therapeutics Tahoe 100M Perturbation Atlas
Set type: drug perturbation
Association: gene-drug perturbation associations by differential expression of gene following drug perturbation
Measurement: gene expression by RNA-seq

Increased expression (100):
MACF1, FNDC3B, CANX, LAMB3, FUT8, MAML2, EMP1, ANXA2, EZR, ITGB1, CD2AP, KRT19, YWHAZ, RNF213, GPRC5A, ERC2, RUNX1, MYO6, NPEPPS, TPM4, ERO1A, DSG2, DLG1, PARP14, NAV2,
HSP90AB1, LMO7, ITGA2, TRIO, NDRG1, IGF2BP2, JMJD1C, FN1, PGK1, MAP4K4, RICTOR, AHNAK, AFDN, ARHGEF3, SVIL, LAMA4, CD47, BACE2, OGA, DSPP, P4HA1, HNRNPA2B1, ESYT2, SPATS2L, INPP4B,
XPO1, HSP90B1, SQSTM1, CD44, TMSB4X, TXNIP, MBOAT2, KDM2A, PLOD2, PLEKHA5, SMAD3, DSCAM, SAMD4A, UBE2H, KDM3A, ASPH, RBM39, EPS8, PABPC1, PARP4, RIOK3, SYNGAP1, MEF2A, LPP, PTPRJ,
FLNB, AGAP1, TMEM123, SLMAP, APLP2, KRT18, ZNF148, ASAP2, BBX, ARHGAP5, MYOF, CLIP4, TM4SF1, HNRNPU, B4GALT5, LDHA, NAMPT, ITGA6, TSC22D2, EIF4A2, WSB1, WAC, ZFAND3, ARHGEF28, SAMD12

Decreased expression (100):
- GAPDH (glyceraldehyde-3-phosphate dehydrogenase)
- TMSB10 (thymosin beta 10)
- RPL35A (ribosomal protein L35a)
- EGR1 (early growth response 1)
- RPS6 (ribosomal protein S6)
- RPS19 (ribosomal protein S19)
- RPL31 (ribosomal protein L31)
- POTEF (POTE ankyrin domain family member F)
- INTS6 (integrator complex subunit 6)
- EIF1 (eukaryotic translation initiation factor 1)
- FTL (ferritin light chain)
- RPL23 (ribosomal protein L23)
- RPS23 (ribosomal protein S23)
- ACTG1 (actin gamma 1)
- RPS14 (ribosomal protein S14)
- MT2A (metallothionein 2A)
- HMGA1 (high mobility group AT-hook 1)
- RASAL2 (RAS protein activator like 2)
- RPL28 (ribosomal protein L28)
- RPS8 (ribosomal protein S8)
- RPS10 (ribosomal protein S10)
- RPS15 (ribosomal protein S15)
- RPS13 (ribosomal protein S13)
- RPS29 (ribosomal protein S29)
- VCL (vinculin)
- RACK1 (receptor for activated C kinase 1)
- PPDPF (pancreatic progenitor cell differentiation and proliferation factor)
- RPLP2 (ribosomal protein lateral stalk subunit P2)
- TPT1 (tumor protein, translationally-controlled 1)
- RPS16 (ribosomal protein S16)
- WWC1 (WW and C2 domain containing 1)
- SLC38A2 (solute carrier family 38 member 2)
- NEDD4L (NEDD4 like E3 ubiquitin protein ligase)
- RPL37 (ribosomal protein L37)
- RPL10A (ribosomal protein L10a)
- LOC112694756 (uncharaterized LOC112694756)
- RPL37A (ribosomal protein L37a)
- RPS11 (ribosomal protein S11)
- HIVEP2 (HIVEP zinc finger 2)
- UBA52 (ubiquitin A-52 residue ribosomal protein fusion product 1)
- RPS24 (ribosomal protein S24)
- RBMS2 (RNA binding motif single stranded interacting protein 2)
- EPC2 (enhancer of polycomb 2)
- RPL27 (ribosomal protein L27)
- NABP1 (nucleic acid binding protein 1)
- RPS25 (ribosomal protein S25)
- PFN1 (profilin 1)
- SLC20A2 (solute carrier family 20 member 2)
- PDLIM5 (PDZ and LIM domain 5)
- UQCRB (ubiquinol-cytochrome c reductase binding protein)
- RPS21 (ribosomal protein S21)
- RPS20 (ribosomal protein S20)
- RPS5 (ribosomal protein S5)
- RPL36 (ribosomal protein L36)
- RPL21 (ribosomal protein L21)
- RPS28 (ribosomal protein S28)
- RPL32 (ribosomal protein L32)
- AREG (amphiregulin)
- RPL34 (ribosomal protein L34)
- PLK2 (polo like kinase 2)
- IER2 (immediate early response 2)
- RPS17 (ribosomal protein S17)
- UQCRQ (ubiquinol-cytochrome c reductase complex III subunit VII)
- PTK2B (protein tyrosine kinase 2 beta)
- RPL27A (ribosomal protein L27a)
- TBCA (tubulin folding cofactor A)
- MUC4 (mucin 4, cell surface associated)
- LATS2 (large tumor suppressor kinase 2)
- ASTN2 (astrotactin 2)
- EIF5B (eukaryotic translation initiation factor 5B)
- RPS27A (ribosomal protein S27a)
- ATF4 (activating transcription factor 4)
- RPL17-C18orf32 (RPL17-C18orf32 readthrough)
- THBS1 (thrombospondin 1)
- RPL5 (ribosomal protein L5)
- BCAR3 (BCAR3 adaptor protein, NSP family member)
- BCL2L1 (BCL2 like 1)
- COG6 (component of oligomeric golgi complex 6)
- ZSWIM6 (zinc finger SWIM-type containing 6)
- RPL7A (ribosomal protein L7a)
- DLC1 (DLC1 Rho GTPase activating protein)
- RABGEF1 (RAB guanine nucleotide exchange factor 1)
- ZCCHC7 (zinc finger CCHC-type containing 7)
- AP3D1 (adaptor related protein complex 3 subunit delta 1)
- TGFA (transforming growth factor alpha)
- TNFRSF21 (TNF receptor superfamily member 21)
- KRT86 (keratin 86)
- NR3C1 (nuclear receptor subfamily 3 group C member 1)
- RPL8 (ribosomal protein L8)
- TKT (transketolase)
- EPB41L5 (erythrocyte membrane protein band 4.1 like 5)
- DIAPH3 (diaphanous related formin 3)
- PCNX4 (pecanex 4)
- HOMER1 (homer scaffold protein 1)
- S100A9 (S100 calcium binding protein A9)
- DNAJB1 (DnaJ heat shock protein family (Hsp40) member B1)
- DDAH1 (dimethylarginine dimethylaminohydrolase 1)
- ISG15 (ISG15 ubiquitin like modifier)
- RPL36AL (ribosomal protein L36a like)
- GALNT11 (polypeptide N-acetylgalactosaminyltransferase 11)

Gene list: Methylprednisolone succinate_Panc 03.27
Methylprednisolone succinate perturbation in Panc 03.27 cell line (Tahoe Therapeutics)
